LJP006 MDAMB231 24H-AZD-5438-1.11
Homo sapiens, Enrichr library LINCS L1000 Chem Pert

Set type: genes differentially expressed after treatment with a drug or compound
Resource: https://clue.io/

Up-regulated or higher (33):
- SOX4 (SRY-box transcription factor 4)
- MRPS16 (mitochondrial ribosomal protein S16)
- PRSS2 (serine protease 2)
- UFM1 (ubiquitin fold modifier 1)
- ETFB (electron transfer flavoprotein subunit beta)
- TMEM97 (transmembrane protein 97)
- SKIC8 (SKI8 subunit of superkiller complex)
- SLC16A1 (solute carrier family 16 member 1)
- DNAJC12 (DnaJ heat shock protein family (Hsp40) member C12)
- LCP1 (lymphocyte cytosolic protein 1)
- PHGDH (phosphoglycerate dehydrogenase)
- OBSL1 (obscurin like cytoskeletal adaptor 1)
- CDH1 (cadherin 1)
- BMP4 (bone morphogenetic protein 4)
- IGFBP2 (insulin like growth factor binding protein 2)
- IFI44L (interferon induced protein 44 like)
- CCNE1 (cyclin E1)
- ELF1 (E74 like ETS transcription factor 1)
- MGP (matrix Gla protein)
- RBP1 (retinol binding protein 1)
- SCG5 (secretogranin V)
- CDKN1A (cyclin dependent kinase inhibitor 1A)
- AKR1B10 (aldo-keto reductase family 1 member B10)
- ASS1 (argininosuccinate synthase 1)
- IGFBP3 (insulin like growth factor binding protein 3)
- HLA-DQB1 (major histocompatibility complex, class II, DQ beta 1)
- NSG1 (neuronal vesicle trafficking associated 1)
- SPINK1 (serine peptidase inhibitor Kazal type 1)
- DPT (dermatopontin)
- ANXA9 (annexin A9)
- TLCD3A (TLC domain containing 3A)
- MLPH (melanophilin)
- VEGFA (vascular endothelial growth factor A)

Down-regulated or lower (80):
ADRB2, ALCAM, ALDH1A3, APOBEC3B, AXL, AZGP1, BNIP3L, CAV2, CBR3, CCN1, CEACAM1, CEACAM5, CEACAM6, CEP55, CHPT1, CLC, CNN3, DLC1, EFEMP1, EIF5A, EMP1, ENPP2, ERAP1, ETV1, F2R,
FBN2, FERMT2, GABRP, GLUL, GSTA1, H1-10, H2AZ2, HBB, IFI16, IGF1R, IGLL1, IL6ST, IRF2, ITGA6, KIF20A, LCN2, LOX, MAFF, MET, MMP9, MT1E, MT1F, MT1H, MT1HL1, MT1X,
MYLK, NIBAN1, NMT2, OLFM4, PDP1, PHLDA1, PLAC8, PLCB4, PXDN, RASA1, RHOBTB3, RIN2, SERPINE1, SFRP1, SLC26A2, STMN1, TCF4, THBS1, TMEM50A, TNS3, TRAM2, TRIM2, TXNIP, UAP1, VCAN,
WDTC1, WNT5A, ZBTB16, ZBTB20, ZEB1
